# KLHL5

Organism: Homo sapiens
Source: CM4AI KOLF21J CRISPRi Gene Perturbation Atlas, Harmonizome

Up-regulated genes (266):
ABCB1 ABI3 ACER1 ACKR3 ACOT1 ACTL10 ADGB ADTRP AFAP1 ALX4 AMDHD1 AMH ANKRD33 ANO10 ANXA1 APBB1IP APOL6 APOO AREL1 ARHGEF33 ARSA ASMTL ATG4A ATP2B3 AVPR2
BBS7 BCO1 BICRAL BLOC1S2 BSG BST1 BTK C1QL2 C22orf39 C2CD4A C2CD4D C8orf90 CA5A CALR3 CBX8 CCDC17 CCDC187 CCDC73 CCN3 CCR1 CD160 CD226 CD63 CD74 CDCA3
CEACAM21 CEACAM6 CEBPA CERS3 CFAP97D1 CFB CHAC2 CHGB CIROP CIROZ CLEC20A CNGB3 CNTN5 CNTNAP3B COG3 CPA2 CPNE1 CRYZL1 CSPG4 CTSO CYP2A6 CYP2J2 CYP3A4 CYS1 DAPL1
DBH DDX47 DGCR8 DLX3 DNAJC15 DNAJC5G DPP8 EDNRB EFNA2 EIF4EBP2 ELOVL1 EPHA2 ERN2 FAM229A FAM86B2 FAM90A26 FBXO17 FCGR2A FCMR FGF16 FNDC7 FOXI2 FPR1 FPR3 GALNT5
GFI1B GGTA1 GIP GLYATL1B GPR179 GSTT2 H1-8 HCRTR1 HES3 HGD HLA-DOB HORMAD1 HRH4 HSP90B1 IDI1 IHO1 IL12RB1 IL5 INSYN1 IRX4 IZUMO4 JAG2 KATNBL1 KCNK13 KCNK6
KCNK7 KCNS1 KLC3 KLHL41 KRT222 KRTAP13-4 KRTAP5-11 LCN12 LITAF LMNTD1 LOC124906010 LOXHD1 LRRC26 LRRC38 LRRC43 LRRK2 LTB LY96 LYPD5 MAGEB17 MAMSTR MAN2A2 MATR3 MB MBOAT1
MCHR1 MEIOSIN MOCS1 MOG MOS MUCL3 MYOT NACA2 NACC1 NALCN NBPF8 NES NHLRC1 NINJ2 NOS2 NPIPA5 NUDT4B NUP42 OR10A2 OR10A3 OR2A25 OR52H1 OR52P1 OR6V1 OVOL1
OXER1 P2RY2 PAPOLB PARP15 PATE2 PCDHGA7 PCLO PGM5 PI4KA PIGM PIK3R6 PLEKHA2 PPBP PPIL2 PRDM16 PRDM9 PRG4 PTGDS RAB3GAP2 RAD9B RALGPS1 RASSF9 RAX RB1 RDH12
RGPD5 RMC1 RNASE9 RNF148 RNF19A RSBN1L RTBDN RUNX3 S100G SAMD5 SEC23A SELPLG SEMG1 SERPINA11 SERPINE1 SESN2 SHISA7 SLC12A5 SLC7A5 SNPH SPATA9 SPMIP11 SPTBN5 ST6GALNAC2 STAT5B
SULT2B1 SYCP1 SYNE3 SYNPO TAS2R4 TBCB TESMIN TF TGM3 THPO TLCD5 TMEM31 TMEM38B TMEM88 TMPPE TPI1 TPPP TPTE TPTE2 TRIM31 TRIM32 TRIM72 TRPV5 TSPAN32 TUBA3D
TWIST1 USP14 VSIG1 VSX2 WDR75 WFDC5 WFDC8 WNK4 ZFYVE26 ZNF416 ZNF446 ZNF506 ZNF512B ZNF570 ZNF774 ZPBP
